Set: CRCGN014_HEPG2_24H:G20
Species: Homo sapiens
Database: Harmonizome dataset Carcinogenome Chemical Perturbation Carcinogenicity Signatures
Description: sulfuric acid compound with 2-methyl-1,4-benzenediamine (1:1) 20.89 um perturbation at 24 h in HEPG2 (Carcinogenome)
Set type: small molecule perturbation
Association: gene-small molecule perturbation associations by differential expression of gene following small molecule perturbation
Measurement: gene expression by L1000 assay

Increased expression (112):
TXNRD1, PPARG, SQOR, GNAI1, KIFBP, INPP1, FOSL1, VAT1, ZFP36, TRIB3, ABHD4, SRC, ATP11B, CCL2, MVP, CNPY3, STK10, TIPARP, RAP1GAP, ALAS1, MOK, HERC6, XPNPEP1, SOCS2, TIMP2,
SHB, BZW2, DDIT4, SQSTM1, CXCR4, PHKA1, NANOS3, NMU, P4HTM, LPGAT1, YARS1, GSTZ1, ZNF638, CIAO3, TESK1, LDLRAP1, PRKCD, MAP7, KLHL21, GCC2, GPC1, MTHFD2, STX1A, TRIM8, SLC25A46,
IL4R, RALB, HLA-DMB, MAST2, MICAL1, ACOT9, NOSIP, RRS1, PPP2R5E, POLD4, CDPF1, MYC, ABL1, HOXA10, RFNG, LTBR, FXYD5, SPSB1, CYCS, DYNC1H1, CAB39, GTPBP2, FAIM, IER3, RAB11FIP2,
HLA-DRA, SARS1, MBNL1, NR1H2, TBC1D8, CCP110, GRB10, SHTN1, PLS1, EIF4EBP1, ID2, MSN, CLPX, CHMP6, MAP1S, ARHGEF2, MACF1, ABCC1, MCCC1, PLK3, PSMD2, DFFA, LPAR2, GSTO1, TRIM13,
GIPC1, WDR13, SFXN3, TRAPPC14, RBM15B, EVL, ACTR1A, SUPT3H, ADPRM, CDC42BPB, UGT1A10, STAP2

Decreased expression (126):
RPS4Y1, PCNA, IARS2, B4GAT1, ST6GALNAC2, LDHD, PLEKHJ1, ZNF586, ISOC1, CDC20, PSRC1, CD320, PECR, HMGCS1, TCTN1, ALDOC, FDFT1, MYBL2, LSM6, POLE2, FBXL12, CDK1, POLR1A, SPAG4, CEBPA,
MRPS2, NUP85, SOAT2, AURKB, HMGCR, HACD3, HERPUD1, CCNB2, FGFR4, UBE2C, TLR4, PGAM4, RPS5, CCNA2, PLK1, BIRC5, TUBB6, HMGA2, TMEM109, AMDHD2, YKT6, ADI1, STUB1, INSIG1, HADH,
USP6NL, SCAND1, DHRS7, AKR7A2, PSME1, SLC7A5, ECH1, CHEK2, CCDC86, TOP2A, EED, NCAPD2, PSMG1, TMEM97, STMN1, IDI1, PGM1, MIS18A, EPB41L2, ASF1B, SLC35F2, COL3A1, NT5DC2, PXMP2, TCERG1,
ICAM3, ACAA1, CKS1B, SLC37A4, HAT1, FABP5, LRPAP1, VDAC1, FEN1, PPIC, LSM5, ENOPH1, PAFAH1B3, BNIP3, TK1, PDIA5, BNIP3L, DHCR7, INCENP, SLC5A6, PRPF4, CHL1, CHAF1A, SUV39H1, ELAVL1,
UBE3C, GAMT, SLBP, LAGE3, MLEC, C5, LBR, MED22, ERLIN2, MSMO1, DSCC1, GINS2, COL6A3, KIFC1, TEDC2, CHRNA9, CALM3, ZNF134, CDK4, PAXIP1, KIF15, RGN, BLM, IDH2, DPH2,
NIPSNAP1
